Organism: Homo sapiens
Source: Enrichr library LINCS L1000 Chem Pert
Set type: genes differentially expressed after treatment with a drug or compound
Resource: https://clue.io/

Up-regulated or higher (49):
RAPGEF5, GATM, BLNK, FOSB, IFITM1, SIK1, PMAIP1, BTG2, EIF5A, JUNB, CFB, VNN1, CDKN1A, RRAD, TFRC, TCL1A, RBP1, RPL39L, G0S2, GADD45B, KLHL21, TNFAIP3, ZFP36, CRIP1, HSPA8,
MFAP3L, NBL1, H2AC6, CD52, NR4A2, MAOB, MX1, PAPSS2, TOB1, HSPA1A, IFI6, SSBP2, DNAJB1, HSPA6, EPHX1, PRKAR2B, ASMTL, HEXIM1, HERC6, IER5, C7, INSIG1, PELI1, BBLN

Down-regulated or lower (36):
- ARID5B (AT-rich interaction domain 5B)
- AURKA (aurora kinase A)
- AZU1 (azurocidin 1)
- BEX1 (brain expressed X-linked 1)
- CBLB (Cbl proto-oncogene B)
- CCL2 (C-C motif chemokine ligand 2)
- CDH2 (cadherin 2)
- CRIM1 (cysteine rich transmembrane BMP regulator 1)
- CXCL14 (C-X-C motif chemokine ligand 14)
- CXCL9 (C-X-C motif chemokine ligand 9)
- DKK1 (dickkopf Wnt signaling pathway inhibitor 1)
- EDN1 (endothelin 1)
- ELANE (elastase, neutrophil expressed)
- EREG (epiregulin)
- FAM13A (family with sequence similarity 13 member A)
- FNDC3B (fibronectin type III domain containing 3B)
- GBP1 (guanylate binding protein 1)
- HOXA10 (homeobox A10)
- IGHMBP2 (immunoglobulin mu DNA binding protein 2)
- KCNN4 (potassium calcium-activated channel subfamily N member 4)
- LGR4 (leucine rich repeat containing G protein-coupled receptor 4)
- LMO4 (LIM domain only 4)
- MECOM (MDS1 and EVI1 complex locus)
- PDHX (pyruvate dehydrogenase complex component X)
- PLPP3 (phospholipid phosphatase 3)
- POSTN (periostin)
- PRTN3 (proteinase 3)
- RRS1 (regulator of ribosome synthesis 1)
- SASH1 (SAM and SH3 domain containing 1)
- SATB1 (SATB homeobox 1)
- SCD5 (stearoyl-CoA desaturase 5)
- SERPINB2 (serpin family B member 2)
- ST3GAL5 (ST3 beta-galactoside alpha-2,3-sialyltransferase 5)
- SUV39H1 (SUV39H1 histone lysine methyltransferase)
- TLR4 (toll like receptor 4)
- VCAN (versican)

Set: LJP006 HS578T 3H-BI-2536-0.37
